ZNF665
Homo sapiens, CM4AI KOLF21J CRISPRi Gene Perturbation Atlas, Harmonizome

Up-regulated genes (230):
C8orf89, RSPH10B2, VXN, PATE1, ZNF607, DCST1, H2BW1, DYTN, PSPH, SLC28A1, PDCD4, PDZRN3, WAS, FOXE3, RFX8, CHIC1, FBXL17, CYSLTR2, AATF, HEATR5B, RGS10, FXYD3, PLOD2, PACSIN3, TEX13C,
TBXA2R, CRYGN, LRRN4, HRG, CFAP141, GAPDHS, XPR1, CIB1, HES7, TMEM275, DEFB1, TSSK4, NPIPB9, SYT15, MNX1, FOLR2, SPX, DAPL1, HCRTR1, IL2RA, FLT3LG, ASB16, LMO1, H2BC7, NANOS2,
PRB2, AVP, XIAP, CCR6, OR1L8, MC5R, C7orf57, WFDC11, PDYN, TMEM176B, PARP10, TESPA1, BOLA1, SLC17A6, TTYH2, CRISPLD1, ZMYND15, PRDM6, DDX43, UROC1, POTEJ, VWA3B, BTK, SLX9, KCNE4,
GDPD4, GPRC5D, OR56A4, ANKRD62, CSF3R, HPCAL4, AOC1, IMPG1, IP6K3, DMP1, BCL10, PROKR2, RAB6D, TMEM45B, CCL5, ITGAM, FAM124A, PPP1R3G, TCN1, ZNF30, KIF1B, RIN1, QRFP, PLA1A, SPAAR,
RSPH4A, FGB, BDKRB1, FIMP1, RABEP2, ABCA10, RAD52, ACAD8, DERPC, DEFB4A, EIF2S3, MMP27, NIM1K, CLEC18A, TRIM7, ABCG5, LRRC24, TMEM129, EYA1, APOC4, HIC1, RESP18, PRKAR1B, TREML1, ZNF189,
KCNU1, TPTE, ZNF830, LRRC32, SPATA31C1, NXPE2, MLC1, SLITRK1, ICAM2, CD53, LAMC2, GH1, PLIN2, GLB1L, KLHL35, TLDC2, CIMIP3, MT1M, C9orf50, EXOC3, TBX1, CAPN9, RLN1, BPIFB1, TWIST1,
FCER2, SDR16C5, BTNL8, IL40, ERAS, PCDHB1, CTSS, CDHR5, SCARA5, F2, POU6F1, PDZD9, GRIN1, CLEC2A, STAB1, SLC22A9, GJB3, GSC2, TAF1B, ARHGAP20, SERPINA11, PFN4, ASB15, ADTRP, VDR,
KLHL41, PLXNB1, MMP20, CALHM5, TFCP2, CA5A, H4C12, YDJC, COLEC10, CARD18, CSAG3, SCAMP1, NRAP, KLK11, PTGS1, PNMA5, RHOU, SOAT2, LAMP5, CPHXL2, PSMA8, NOG, SH3TC1, DPY19L1, SLC30A7,
IGSF3, TMEM71, ITM2B, PIGZ, EPB41L3, DIABLO, KLHL1, RBM24, CD8B2, F7, SFTA2, STEAP4, IL1RAP, TDRD9, NHLRC1, HCRTR2, TCAP, ZNF536, ZNF750, EXO1, SIM1, MSMB, YES1, S100A3, SLC35E4,
ADORA3, BAIAP3, ERFL, TMEM40, TMEM278
